Organism: Homo sapiens
Source: Enrichr library Kinase Perturbations from GEO
Set type: genes differentially expressed after knockdown, knockout, mutation or overexpression of the named gene
Resource: http://www.ncbi.nlm.nih.gov/geo/

Up-regulated or higher (300):
SLC22A5, CPA4, PTPN9, OR52L1, OXCT1, COX16, ZNF668, SLC38A7, GPR137C, WNT9B, ZNF524, VAMP2, POU4F2, SCN10A, NGFR, UBE2L6, DENR, LBX2, RPL37, CALY, PLEKHB1, SFMBT2, TBL1XR1, OPN5, SFXN4,
BET1, RC3H1, MTBP, SEPTIN2, PSMA6, AZIN1, ORC6, MLH1, SNPH, PARP11, DNAJC10, ADAMTS3, RALA, RPL17, ZNF778, CSNK1A1, RPL14, CSRNP2, TGM3, POLE3, RHBDL1, UMPS, OR2H2, TEX13A, BET1L,
OSCAR, MED10, SAMD12, CPB1, SETD3, SENP5, OR4C45, OR56A4, DDO, MGAT2, OR10V1, SIX1, LDLRAD4, TMX1, PAQR8, RPL23, TTC3, NAP1L3, DHDDS, POLG2, GPNMB, MRPL50, MALL, FXYD3, BANK1,
SFT2D3, B3GAT2, OR2V2, STRA13, MAPK15, LLPH, PTGR2, ATP1A3, LMO7, GBF1, HTR3A, MUC5AC, CCR10, PELP1, IZUMO1R, C5orf15, WASF1, GPALPP1, BCKDHB, DPY19L1, IL4, AVPI1, KLC4, EPS15, MATN3,
ALPP, RAB11FIP2, EI24, CD40LG, OTOG, RFK, PTGFR, COX7A2L, AMMECR1, OR52E8, NFKBIL1, FPR1, ACAD8, GATC, RIOK2, LRP11, DNASE2, IFT88, HCCS, PUS3, SYPL1, NINJ2, NKX1-2, MLIP, ENSA,
PTCRA, LAMTOR2, GNB3, MRNIP, MED20, XPA, TNF, OR8G2P, RIC8B, H19, SMIM12, OR52W1, MICOS10, TPBG, PTP4A2, OR4C15, RNF113A, TRIM10, USP13, MRPL52, NOBOX, PEX6, TIFAB, C11orf86, NIPAL4,
TIGD2, ZFPL1, MRPL15, ATP5PD, FZD10, IRX2, ELMO1, OGFRL1, CHD9, NRL, ZIC1, LDB2, PPP2R5E, SS18, NQO2, TUSC2, RHEBL1, VPS13A, SERP1, ASPHD2, CMTM5, FN3KRP, FUZ, PIGN, SNX13,
TSLIG2, HDHD2, MACROH2A1, MAGEE2, FAM89B, OGT, VWA5B2, DNAJC30, WDR25, MRPL11, PLXNA3, ARL5B, ZFP36L1, ZBTB37, TMEM266, BPHL, GRID2IP, TAF13, PTBP3, EYA1, LHX4, OR52A1, XKR5, TGFBR1, OR8G1,
MZT1, VPREB3, PPP1R11, SCOC, FBXL14, SLC45A2, KRT71, TXNDC17, KDM6A, MAT1A, AVL9, KBTBD4, AZI2, CA6, CTF1, SNX4, PRR3, OR6C74, OR7C2, KRTAP26-1, GSC2, C18orf32, CTSG, RBM6, HCRT,
IL21R, SEC22C, MRPS21, USP53, ARPP21, GPR179, PPP1R16B, PALM3, NIPAL2, SAR1A, CFDP1, CHKB, USP21, NOAZFP, PPM1B, ADNP2, NEIL1, CWC27, ZDHHC24, NETO1, JAM3, MPG, FGF14, GPR6, TBCK,
KYAT1, CDH13, MTHFD2, JTB, GOLPH3L, MYT1, IKZF4, SLC13A2, ANKRD49, HLTF, SINHCAF, REXO4, PRRX1, CEP19, MMP19, GPHA2, ZNF618, CPLANE2, FKBP3, GNRHR, ABRAXAS2, CHAC1, ARMH4, GPRC5A, ZNF365,
PLA2G7, RWDD4, PAX7, MUC20, GPR45, MED12L, TBCA, NDUFAF4, ZDHHC21, TNNI3K, OR6C76, G6PC1, PIGC, TAF3, ATP5MC2, C1QBP, PDYN, H4C1, SNRPD1, CMC1, RFC2, TPRA1, SPRN, SCYL1, AHRR

Down-regulated or lower (300):
EGFLAM LRRC28 COX11 COX4I2 DNASE1L2 CDH4 GTPBP1 ZNF691 HMX3 MMP21 HOXD12 F2RL3 VRK1 ITIH1 H1-8 NLRP3 WFIKKN1 ZMAT4 IGF2BP2 SCRT2 PSPN PLBD1 SOX12 CORO2B NDFIP2
ANKRD39 OR3A3 KCTD1 ASCC3 CRB2 EHBP1 TJP3 SCRT1 PTHLH ARID3B MRM3 SIRT2 FBXW7 WNT8B POLD3 IL3RA KRT31 HAPLN4 OR6P1 MATN4 CPLX3 LPAR5 STARD6 COL2A1 TRIB3
SLC39A8 UNCX GCC1 ARPC1A IFRD2 EPN3 THEM5 OFCC1 DPPA2 CLDN14 HOXA6 SMPD3 BCO2 FAN1 GEM L1CAM NPHP4 OR2C1 IL2 CPNE1 GRK3 APOBEC2 ABI3 TAS1R2 NLRP2
GPRC5D BATF3 MINDY2 EEF1A2 CREB3L1 KCNA7 SFRP5 BTG1 ASB4 BSND CNFN SACK1H LETM2 CCDC88C TRAM1 FAT4 RAE1 FOXK1 OR5T3 TTC39A ALX3 SNTB1 LTV1 CCSER1 NUMBL
PGC GDAP1L1 CD69 VILL FOSB GATA3 ZNF689 OR5M10 EGFL8 BEST2 OR2H1 PPP2R1B AZGP1 PP2D1 PHF2 SCARF2 PAQR9 INPP5J NTPCR PITX3 PRSS33 TSEN54 TXNRD3 MARCHF7 ARK2C
NUP214 GSDMA CD55 JPH1 PELI2 FGF20 DUOXA2 TOR1AIP2 ENGASE GLIS1 SLC45A1 DACT1 TESK1 MTFR2 ZNF438 SOWAHB OR10G4 NELFA MS4A3 ACTC1 GPER1 PTPRN TUBD1 PSMC2 ARAP1
RTN1 LAPTM4A SPRR1A HSD11B2 OR13F1 FUT2 MTX1 NOS3 AMBRA1 EXOSC6 OMG EPGN EDRF1 ANG USH1G PPP1R13L KBTBD13 DSCAML1 FAM171A2 ZNF454 HNF4G U2AF2 STON2 CYP19A1 DVL3
PIK3CD EMX2 FXN ATL1 TBC1D17 KLHL25 GALC CHTF18 CHRNE NELFB OR2A12 PLA2G12B CDH22 CIZ1 STK35 GALP H3C3 KCNK10 OR10H1 MAN2C1 STAT5A GLCCI1 ITGB1BP2 OR2W1 RAD51D
SARM1 USP45 FRS3 MPO PTPN5 PCDH1 CYB5R4 PACSIN1 OR2V1 TANGO6 TRAF3IP3 SULT1C3 ANKRD1 NDUFA13 CNDP1 FMN2 SVOP STARD13 WNT7A KLHL18 OR1Q1 FHDC1 HSD11B1 MGLL UBL4A
YTHDF2 OR10H3 AICDA BANP BLOC1S2 APOC2 PTAR1 FGB SLC10A1 EHD1 KRT5 C6 ALKBH7 VPS9D1 PDE10A EPOR CAMK2N2 CDK6 KSR2 FEZ1 AGMAT KRT75 UTS2B OPRL1 OR5B3
C1QTNF9B GLI1 AMN SMAD9 NTAN1 RALGDS HCN2 IGHMBP2 MTMR2 SRP9 CIART TBX21 TLR5 LUZP2 CSNK1G1 HSCB POU2AF3 HAPLN3 DEXI CDH11 HNRNPL PIGF EPM2A TNFRSF4 MOXD1
PDE1B OR52N4 AKAP8L G2E3 ZPLD1 SACK1G SYTL5 OR5B21 DLC1 DPY19L4 CDH3 ENTR1 PADI1 UTS2R TSKS CAMK1G NWD1 ISM1 IPO13 AIPL1 H3C1 GPR142 CYP46A1 NXPE2 NOG

Gene list: VRK1_knockout_64_GSE19329
Study: GSE19329
